Organism: Homo sapiens
Source: Harmonizome dataset LINCS L1000 CMAP Signatures of Differentially Expressed Genes for Small Molecules
Set type: small molecule perturbation
Association: gene-small molecule associations by differential expression of gene following small molecule perturbation
Measurement: gene expression by L1000 assay

Increased expression (20):
- PLXNA1 (plexin A1)
- 1060P11.3
- HMOX1 (heme oxygenase 1)
- RASGRP1 (RAS guanyl releasing protein 1)
- MUC5B (mucin 5B, oligomeric mucus/gel-forming)
- POSTN (periostin)
- PGRMC2 (progesterone receptor membrane component 2)
- E2F2 (E2F transcription factor 2)
- SESN1 (sestrin 1)
- CD81 (CD81 molecule)
- GPER1 (G protein-coupled estrogen receptor 1)
- RGS1 (regulator of G protein signaling 1)
- FCGBP (Fc gamma binding protein)
- MAF (MAF bZIP transcription factor)
- GALC (galactosylceramidase)
- ABHD4 (abhydrolase domain containing 4, N-acyl phospholipase B)
- CCL5 (C-C motif chemokine ligand 5)
- TFAP2A (transcription factor AP-2 alpha)
- ALDH6A1 (aldehyde dehydrogenase 6 family member A1)
- DDX3Y (DEAD-box helicase 3 Y-linked)

Decreased expression (53):
- ALDH1A3 (aldehyde dehydrogenase 1 family member A3)
- AZGP1 (alpha-2-glycoprotein 1, zinc-binding)
- BID (BH3 interacting domain death agonist)
- CCL20 (C-C motif chemokine ligand 20)
- CCN2 (cellular communication network factor 2)
- CD24 (CD24 molecule)
- CEMIP (cell migration inducing hyaluronidase 1)
- CRISP3 (cysteine rich secretory protein 3)
- CXCL8 (C-X-C motif chemokine ligand 8)
- DES (desmin)
- DUSP5 (dual specificity phosphatase 5)
- DUSP6 (dual specificity phosphatase 6)
- ELK3 (ETS transcription factor ELK3)
- ENC1 (ectodermal-neural cortex 1)
- EPHA3 (EPH receptor A3)
- ETS2 (ETS proto-oncogene 2, transcription factor)
- FHL1 (four and a half LIM domains 1)
- FOSL1 (FOS like 1, AP-1 transcription factor subunit)
- HBEGF (heparin binding EGF like growth factor)
- HDAC9 (histone deacetylase 9)
- HMGCS1 (3-hydroxy-3-methylglutaryl-CoA synthase 1)
- ICAM1 (intercellular adhesion molecule 1)
- IER3 (immediate early response 3)
- INPP1 (inositol polyphosphate-1-phosphatase)
- INPP5A (inositol polyphosphate-5-phosphatase A)
- IPO13 (importin 13)
- LGR5 (leucine rich repeat containing G protein-coupled receptor 5)
- MAFF (MAF bZIP transcription factor F)
- MEF2C (myocyte enhancer factor 2C)
- MGP (matrix Gla protein)
- MT1E (metallothionein 1E)
- NPDC1 (neural proliferation, differentiation and control 1)
- NRIP1 (nuclear receptor interacting protein 1)
- PDLIM5 (PDZ and LIM domain 5)
- PHLDA1 (pleckstrin homology like domain family A member 1)
- PHLDA2 (pleckstrin homology like domain family A member 2)
- PLCB4 (phospholipase C beta 4)
- RTN1 (reticulon 1)
- S100A12 (S100 calcium binding protein A12)
- SERPINB2 (serpin family B member 2)
- SOX4 (SRY-box transcription factor 4)
- SOX9 (SRY-box transcription factor 9)
- SPINK1 (serine peptidase inhibitor Kazal type 1)
- SRC (SRC proto-oncogene, non-receptor tyrosine kinase)
- TFPI2 (tissue factor pathway inhibitor 2)
- TGFBI (transforming growth factor beta induced)
- THBS1 (thrombospondin 1)
- TM4SF1 (transmembrane 4 L six family member 1)
- TNFRSF11B (TNF receptor superfamily member 11b)
- TNFRSF12A (TNF receptor superfamily member 12A)
- TPM2 (tropomyosin 2)
- TSC22D1 (TSC22 domain family member 1)
- TXNDC9 (thioredoxin domain containing 9)

Gene set: BRD-K18787491_-666_HEPG2_6.0_h_10.0_um
